Gene set: GSE182680,GSE182683 0 V 3 DEXAMETHASONE HUMAN
Species: Homo sapiens
Database: Enrichr library RummaGEO DrugPerturbations 2025
Study: GSE182680, GSE182683
Set type: genes differentially expressed after treatment with a drug or compound
Resource: https://rummageo.com/

Up-regulated or higher (600):
ABAT, ABCA7, ABCC10, ABCC2, ABCC5, ABHD15, ACADSB, ACD, ACER1, ACTR10, ACTR8, ACVR1, ADAMTS1, ADAMTS6, ADARB1, ADGRE5, ADGRG5, ADI1, AGBL2, AHCYL2, AK9, AKAP13, AKT1S1, ALS2, AMY2B,
ANXA4, APLN, AQP3, ARAP2, AREL1, ARHGAP26, ARHGAP31, ARHGEF3, ARMC7, ARRDC3, ASAH1, ASNS, ASPG, ATG16L1, ATOSA, ATP6V0A1, ATP6V0D1, ATP6V0E2, ATP6V1C1, ATXN1, AZIN2, BAG1, BAZ2B, BBS12, BBS2,
BCDIN3D, BCL2, BCL2L11, BCLAF3, BCO2, BEND6, BIN2, BIRC6, BKGD, BLCAP, BMF, BRD10, BTBD7, BTG1, BTG2, C19orf12, C3orf62, C4BPB, C8orf58, C9orf78, CA13, CALCOCO1, CAMK1D, CAPRIN2, CASK,
CASP10, CASP8, CCDC136, CCDC142, CCDC32, CCDC69, CCDC88B, CCM2, CCNDBP1, CCNL2, CD2, CD226, CD53, CD55, CD84, CD8A, CD8B, CDV3, CELF2, CENATAC, CES3, CES4A, CFAP44, CFAP73, CFH,
CHFR, CHKA, CHKB, CHMP7, CIAPIN1, CLIC5, CLSTN3, CNPY4, COG3, COLEC11, COQ9, CROCC, CROT, CRYGN, CTC1, CTHRC1, CTSA, CTSC, CXCR4, CYP2U1, CYP4V2, DAB2IP, DAGLA, DCAF5, DCT,
DDX17, DDX3X, DDX5, DGKA, DHX29, DLK2, DMAP1, DMTF1, DNAJB2, DNAJC16, DNAJC4, DOP1A, DPEP1, DPEP2, DPP4, DSCAM, DST, DSTYK, DUSP28, DYNC1LI2, EFCAB14, EFHC1, EGFL7, EIF2B4, EIF4G2,
ELAC1, EMILIN2, EML6, ENPEP, ENTHD1, EOMES, EPC1, EPC2, EPHB1, ERMAP, ERMARD, FAIM, FAM110C, FAM120AOS, FAM13B, FAM167A, FAM90A1, FBN1, FBXO32, FCMR, FITM2, FKBP5, FLCN, FLT3LG, FNBP4,
FREM3, FYCO1, FYRD1, FYTTD1, FZD6, GAB2, GABARAPL1, GALNT10, GALNT15, GBA1, GBA2, GDAP1, GGNBP2, GLMP, GLRX, GNPTAB, GOLGA3, GOLGA8B, GPCPD1, GRAMD2A, GTF2H1, GTF2IRD2B, H4C15, HEATR5A, HEATR5B,
HEATR6, HECTD1, HECTD3, HECTD4, HEMGN, HEMK1, HERPUD1, HEXA, HHIP, HKDC1, HLF, HNRNPM, HSF4, HSPA5, HSPBAP1, HSPH1, ICE1, ID2, IKBKB, IKZF1, IKZF3, IL18R1, IL3RA, IL7R, INKA2,
INO80, INPP4B, INTS6L, INTS8, IPCEF1, IRAK4, ISG20, ITGA10, ITGA6, ITK, ITSN2, JAK3, JAKMIP2, JAML, JPH1, KAT2B, KAT6B, KATNIP, KCTD11, KDM5D, KIDINS220, KIF3B, KLF13, KLF9, KLKB1,
KRCC1, KRI1, LAIR1, LAX1, LBHD1, LDLRAD4, LDLRAP1, LFNG, LIMK2, LIMS2, LINS1, LOC102724560, LONP1, LOXL2, LRRC1, LRRC8D, LSAMP, LSG1, LTO1, LY96, LYST, LZTS3, MANBA, MAP3K5, MAPKBP1,
MARCHF2, MAST4, MAVS, MCC, MCRIP2, METAP1, MFSD1, MICALL2, MKNK1, MOB3C, MPHOSPH8, MPPE1, MTMR1, MTMR10, MTNAP1, MTOR, MTSS1, MTURN, MUC4, MVP, MXD4, MYH3, MYO1B, NABP1, NAGPA,
NBPF12, NBPF20, NCOA1, NCOA5, NCOA7, NEDD9, NEGR1, NEIL1, NFKB1, NLRP1, NOL3, NOL4L, NOMO2, NOMO3, NPAS2, NPIPB15, NR1D2, NR3C1, NSD1, NSMAF, NXF1, NXPE3, OCM, OFD1, OGA,
OGT, OSBP2, OSBPL5, OSER1, OXNAD1, PAFAH2, PAN3, PARP15, PARP6, PAXIP1, PCDHA6, PCNX1, PCSK7, PCTP, PCYT1A, PDE7A, PDXK, PFKFB2, PGPEP1, PHC1, PHYKPL, PIK3IP1, PIK3R1, PIK3R5, PIP4K2C,
PITPNA, PITRM1, PLCB2, PLCL2, PLEKHG5, PLGLB1, PLGLB2, PLXDC1, PLXNA4, PMP22, PNKD, POGLUT1, POLR3C, POLR3GL, PON1, POU2F2, PPIL2, PPP1R21, PPWD1, PRDM1, PRDM11, PRDX5, PRKCE, PRORP, PSTK,
PTGER2, PTGIS, PTGR3, PTPRC, PTPRE, PTPRJ, PXDN, QRICH2, RAB29, RABL2A, RABL2B, RADX, RALGAPA1, RALGAPB, RANBP2, RAPGEF2, RBM39, RBM45, RBM48, RBM5, RCAN1, RCOR3, RCSD1, RDH10, RELCH,
REV3L, RFFL, RGPD1, RGPD2, RGPD3, RGPD6, RGS18, RHOBTB3, RIMBP2, RIMS3, RIPK1, RIPOR2, RNF125, RNF166, RNF215, RPS6KA2, RRAGC, RRS1, RSAD2, RSRP1, RUNX2, RXYLT1, SAMD9L, SAR1A, SAT2,
SCML4, SEC11C, SEC14L1, SEC31B, SEC61A2, SEPSECS, SERINC2, SERPINF1, SETD2, SGPL1, SIGLEC6, SIRT7, SLA2, SLAMF6, SLC11A2, SLC12A9, SLC18A2, SLC20A2, SLC25A20, SLC25A43, SLC25A44, SLC2A11, SLC35A1, SLC35B3, SLC35C1,
SLC35D1, SLC38A7, SLC39A11, SLC46A3, SLC4A8, SLC6A16, SLC7A6, SLC9A9, SLCO3A1, SLFN12L, SLFN13, SMAP2, SMCR8, SMIM3, SMPD1, SNPH, SNX14, SNX19, SOAT2, SOBP, SOCS2, SP100, SPATA13, SPMIP4, SPRING1,
SS18, ST3GAL6, STAT4, STXBP5, SYNE1, SYNPO2, SYNRG, TACC1, TADA2B, TAGAP, TAMALIN, TARS3, TATDN3, TBKBP1, TCP11L2, TCTA, TDRD9, TGOLN2, TIGAR, TM2D2, TMEM108, TMEM131, TMEM167B, TMEM200A, TMEM217,
TMEM260, TMEM43, TMT1A, TNFSF4, TNFSF8, TNRC6B, TOB1, TP53I3, TP53INP1, TRAF3IP3, TRAK2, TRAPPC10, TRAPPC8, TREML2, TRIM22, TRIM4, TRIM71, TRPM2, TSC1, TSC22D3, TTC13, TTC16, TTC24, TTLL3, TTPAL,
TUBA4A, TULP4, TXK, TXNDC15, TXNIP, TYW1, TYW1B, UBASH3B, UBE4A, UGP2, UPF2, UPF3A, UTP6, UVSSA, VEGFC, VMA12, VMAC, VNN2, VPS18, VPS33A, VPS39, VPS8, VPS9D1, WASHC2A, WASHC2C,
WBP1L, WDR19, WDR73, WDR81, WDSUB1, WIPF1, XBP1, ZBTB40, ZC3H12B, ZC3HAV1, ZDHHC23, ZFAND2B, ZFP2, ZFP36L2, ZHX2, ZKSCAN1, ZNF10, ZNF181, ZNF195, ZNF224, ZNF226, ZNF251, ZNF266, ZNF276, ZNF287,
ZNF322, ZNF34, ZNF354A, ZNF395, ZNF425, ZNF44, ZNF490, ZNF528, ZNF547, ZNF552, ZNF557, ZNF558, ZNF561, ZNF582, ZNF585B, ZNF613, ZNF641, ZNF671, ZNF778, ZNF783, ZNF786, ZNF827, ZNF862, ZSCAN29, ZSCAN32

Down-regulated or lower (663):
ABI2 ABLIM1 ACBD7 ACTN1 ACVR2B ACYP1 ADM AFF1 AFF2 AK2 AK4 ALDH1A2 ALDOC ALPK1 ANGPTL6 ANLN ANP32E APAF1 ARHGAP19 ARHGAP21 ARHGAP32 ARL6IP6 ARSG ATAD2 ATAD5
ATP6V0A4 AURKA B3GNT2 BAHCC1 BARD1 BEND5 BHLHE40 BLM BNIP3 BNIP3L BRCA1 BRCA2 BRI3BP BRIP1 BTBD3 BTG3 BUB1 C12orf75 C17orf58 C21orf58 C8orf88 CACYBP CAND1 CBX5 CCDC15
CCDC34 CCNA2 CCND3 CCNF CCR8 CCT8 CD1B CD1C CD1E CD28 CD300A CD38 CD4 CD40LG CDC25A CDC25C CDC45 CDC6 CDC7 CDCA2 CDCA4 CDCA5 CDCA7 CDCA7L CDK1
CDK2 CDK5RAP2 CDKN3 CDT1 CENPF CENPH CENPN CENPO CENPQ CENPU CENPW CEP128 CEP152 CEP55 CEP72 CERCAM CHAF1A CHAF1B CHD3 CHEK1 CHEK2 CHI3L2 CIP2A CKAP2L CKAP5
CKLF CKS1B CKS2 CLEC12A CLEC2D CLMN CLNS1A CLSPN CNN3 CNOT1 COA1 COASY CORO6 COTL1 CPAP CPNE2 CR2 CSE1L CTDSPL CTDSPL2 CTNNAL1 DARS1 DCLRE1B DDAH2 DDB2
DDIAS DDX11 DENND5A DEPDC1B DHCR24 DHCR7 DHDDS DHFR DHX15 DIAPH3 DLGAP5 DNA2 DNAJC5 DNMT1 DNMT3B DNTT DONSON DPYSL2 DSCC1 DSN1 DTL DTX1 DUSP3 DUT DYRK3
E2F1 E2F2 E2F7 E2F8 ECT2 EEF2K EFNA3 EFNA4 EGLN1 EGR1 EHD2 EHD4 EME1 ENO1 ENO2 EPB41L2 ERCC6L ERLIN1 ERVH48-1 ETV5 EXO1 EXOSC8 EZH2 FABP5 FADS2
FAM162A FAM216A FANCA FANCD2 FANCI FAR2 FBLN5 FBXO48 FBXO5 FDFT1 FDPS FEN1 FGD5 FGR FIGNL1 FIRRM FLNA FOS FOSL2 FRMD4A FSBP FXYD2 GAPDH GAS7 GATA3
GBE1 GBP1 GBP4 GBP5 GCHFR GFPT1 GGCT GINS1 GINS2 GINS4 GJD3 GK GLDC GMNN GMPS GNE GNPDA1 GPN3 GPR155 GPR162 GPR19 GPSM2 GRK3 GUCY1B1 GXYLT2
H2AZ1 HACE1 HASPIN HAT1 HAUS4 HAUS6 HAUS8 HDAC9 HDIP1 HEG1 HELLS HIC1 HID1 HILPDA HJURP HLTF HMGB2 HMGCR HMGCS1 HMGXB4 HNRNPR HOOK2 HROB HSP90AB1 HSPD1
HSPE1 IDH2 IDI1 IER2 IFIT1 IGF1R IGFBP2 IGSF9B IKBIP IMMP2L ING1 INSIG1 IPO5 IQGAP3 IRF1 IRF2BP2 ITGA1 ITGA4 ITGA5 JADE3 JAM3 JCAD JPT2 KCNC4 KDELR2
KDM1A KDM3A KDM7A KIAA1958 KIF11 KIF14 KIF15 KIF18A KIF23 KIF24 KIF2A KIF2C KIF4A KIFC1 KIRREL1 KLF10 KLHL23 KNTC1 KPNB1 LDHA LDLR LGALS1 LIN9 LMLN LMNB1
LOC102724023 LOC112694756 LONP1 LRIG1 LRP11 LRR1 LRRFIP1 LSM11 LSP1 LYAR LZTFL1 MAD2L1 MAP3K20 MAPK6 MASTL MCM10 MCM3 MCM4 MCM5 MCM6 MCM7 MCM8 MCMBP MDH1 MED20
MELK MEX3A MICU1 MIMS1 MKI67 MKNK2 MLLT3 MMS22L MND1 MNMIP1 MOB3A MORF4L2 MPP3 MRE11 MRPL17 MSH2 MSH5 MSH6 MTAP MTBP MTF2 MTFP1 MTHFD1 MTHFD1L MTHFD2
MTR MUSK MXI1 MYADM MYBL2 MYH10 MYO18B NAB2 NAMPT NANP NARS2 NASP NCAPD2 NCAPD3 NCAPG NCAPG2 NCAPH NCR3LG1 NDC1 NDRG1 NECAB3 NEIL3 NEK2 NEMP1 NEU3
NFKB2 NGLY1 NIF3L1 NKD2 NLN NRN1 NRXN2 NSD2 NTAQ1 NUDCD1 NUF2 NUP153 NUP155 NUP205 NUP35 NUP58 OAS3 OGDHL ORC3 ORC6 OSTF1 OXCT1 OXSR1 P4HA1 PAG1
PAICS PARP2 PBK PCBP3 PCID2 PCLAF PCNA PCYT1B PDCL PDE4DIP PDK3 PDPK1 PDXP PELO PEX5L PFKFB3 PFKFB4 PFKM PFKP PGAM4 PGK1 PGM1 PHACTR3 PHF19 PIGX
PKM PLAC8 PLAUR PLCXD1 PLEKHA8 PLK4 PLPPR2 PNMA2 POC1A POLA1 POLA2 POLD1 POLD2 POLD3 POLE POLE2 POLGARF POLH POLK POU2AF1 POU2F1 POU3F2 PPFIA4 PPIH PPME1
PPP1R3B PPP2R1B PRC1 PRDX3 PRIM1 PRIM2 PRKDC PRPF38B PRR11 PRUNE2 PSMC3IP PTMA PTMS PTPRU PTTG1 PUS7 PXYLP1 QPRT RAB33A RAB33B RACGAP1 RAD18 RAD21 RAD51 RAD51AP1
RAD51B RAD54B RAD54L RAI1 RAN RANBP1 RAP1GAP RAPGEF5 RASAL1 RBBP7 RBL1 RBM14-RBM4 RCOR1 RECQL REPS1 RFC2 RFC3 RFC4 RFC5 RFWD3 RLIM RMI1 RMI2 RNASEH2A RND3
RNF144A RNF168 RNF19A RNF24 RNMT RPA3 RRM1 RRM2 RSRC1 RTTN RUMY1 RUMY2 RUMY3 RUMY4 RXRA S100A10 SAAL1 SACK1D SCART1 SCD SCEL SCMH1 SCML2 SCN7A SDE2
SDHA SDK2 SEPTIN5 SEPTIN9 SESTD1 SFMBT2 SFXN1 SGO1 SHCBP1 SHMT1 SHQ1 SINHCAF SKA1 SKA3 SLBP SLC19A1 SLC1A4 SLC25A15 SLC29A4 SLC2A1 SLC2A3 SLC31A1 SLC44A1 SLC7A1 SLCO4A1
SLF1 SLFN11 SMC1A SMIM24 SNRPA SNRPD2 SOAT2 SPAG5 SPAG9 SPC24 SPICE1 SPRED2 SPRY1 SQLE SREBF2 SRGAP2B SRSF1 SS18L1 STAMBPL1 STARD4 STAT1 STAT5B STIL STMN1 STOM
STXBP1 TAC4 TAF5 TBC1D4 TBC1D5 TBCA TC2N TCAF1 TEC TERT TESMIN TFRC THEMIS TICRR TIFA TIMELESS TK1 TLCD3B TMA16 TMED8 TMEM106C TMEM107 TMEM97 TMOD3 TMSB15B
TNFRSF13C TNFRSF8 TNNT3 TNS4 TOMM20 TOP2A TOP3A TOPBP1 TOX4 TPGS2 TPI1 TPM4 TPX2 TRAIP TRARG1 TRIP13 TSPAN2 TTF1 TTK TUBA1A TUBA1B TUBB TUBGCP3 TYMS UBA2
UBE2S UBE2T UBR7 UHRF1 UNG USP1 USP37 USP49 UXT VDAC1 VEGFA VLDLR WASF1 WDHD1 WDR27 WDR54 WDR76 WEE1 WRN WT1 WWOX XRCC2 YBX1 YEATS2 YEATS4
YWHAE YWHAG ZBTB25 ZC3H6 ZC3HAV1L ZGRF1 ZNF160 ZNF395 ZNF438 ZNF695 ZNF726 ZNF821 ZWINT
